Gene set: MGS496 Human male protein intake 1g per kg vast lat age63to79y v age21to43y GSE9419
Species: Homo sapiens
Database: Enrichr library SysMyo Muscle Gene Sets
Study: GSE9419
Set type: genes differentially expressed in disease samples or models against controls
Resource: http://sys-myo.rhcloud.com/

Down-regulated or lower (93):
- ACHE (acetylcholinesterase (Yt blood group))
- ADSS2 (adenylosuccinate synthase 2)
- AKIRIN2 (akirin 2)
- APOO (apolipoprotein O)
- ARPC2 (actin related protein 2/3 complex subunit 2)
- ATP2C1 (ATPase secretory pathway Ca2+ transporting 1)
- BLOC1S2 (biogenesis of lysosomal organelles complex 1 subunit 2)
- BTN3A2 (butyrophilin subfamily 3 member A2)
- C1orf122 (chromosome 1 open reading frame 122)
- CCDC69 (coiled-coil domain containing 69)
- CDK16 (cyclin dependent kinase 16)
- CDK7 (cyclin dependent kinase 7)
- CDKN2C (cyclin dependent kinase inhibitor 2C)
- CHCHD10 (coiled-coil-helix-coiled-coil-helix domain containing 10)
- CHSY3 (chondroitin sulfate synthase 3)
- CMAS (cytidine monophosphate N-acetylneuraminic acid synthetase)
- COG2 (component of oligomeric golgi complex 2)
- CTD-2006M22.2
- DAAM2 (dishevelled associated activator of morphogenesis 2)
- DCUN1D5 (defective in cullin neddylation 1 domain containing 5)
- DIPK1A (divergent protein kinase domain 1A)
- DISP1 (dispatched RND transporter family member 1)
- DPH3 (diphthamide biosynthesis 3)
- DRAP1 (DR1 associated protein 1)
- DUSP13B (dual specificity phosphatase 13B)
- DUSP3 (dual specificity phosphatase 3)
- EIF4E2 (eukaryotic translation initiation factor 4E family member 2)
- ETFRF1 (electron transfer flavoprotein regulatory factor 1)
- FAM174A (family with sequence similarity 174 member A)
- GBE1 (1,4-alpha-glucan branching enzyme 1)
- GGPS1 (geranylgeranyl diphosphate synthase 1)
- GLRX2 (glutaredoxin 2)
- GNPNAT1 (glucosamine-phosphate N-acetyltransferase 1)
- GUCD1 (guanylyl cyclase domain containing 1)
- HBD (hemoglobin subunit delta)
- HEXIM2 (HEXIM P-TEFb complex subunit 2)
- HEY2 (hes related family bHLH transcription factor with YRPW motif 2)
- HK1 (hexokinase 1)
- HOXB2 (homeobox B2)
- HTATIP2 (HIV-1 Tat interactive protein 2)
- IVNS1ABP (influenza virus NS1A binding protein)
- KAZALD1 (Kazal type serine peptidase inhibitor domain 1)
- LACTB (lactamase beta)
- LMO2 (LIM domain only 2)
- MAPRE3 (microtubule associated protein RP/EB family member 3)
- MAZ (MYC associated zinc finger protein)
- MIR4458HG (MIR4458 host gene)
- MMADHC (metabolism of cobalamin associated D)
- MORN2 (MORN repeat containing 2)
- MRPL4 (mitochondrial ribosomal protein L4)
- MVB12A (multivesicular body subunit 12A)
- MYLK4 (myosin light chain kinase family member 4)
- NEDD1 (NEDD1 gamma-tubulin ring complex targeting factor)
- NMI (N-myc and STAT interactor)
- NR1D1 (nuclear receptor subfamily 1 group D member 1)
- NUDT9 (nudix hydrolase 9)
- OR7E47P (olfactory receptor family 7 subfamily E member 47 pseudogene)
- ORAI1 (ORAI calcium release-activated calcium modulator 1)
- PARVB (parvin beta)
- PDZRN3 (PDZ domain containing ring finger 3)
- PIP4P2 (phosphatidylinositol-4,5-bisphosphate 4-phosphatase 2)
- PMEPA1 (prostate transmembrane protein, androgen induced 1)
- PNMA1 (PNMA family member 1)
- PPID (peptidylprolyl isomerase D)
- PSMD14 (proteasome 26S subunit, non-ATPase 14)
- QTMAN (queuosine-tRNA mannosyltransferase)
- RAB7A (RAB7A, member RAS oncogene family)
- RALY (RALY heterogeneous nuclear ribonucleoprotein)
- RBM20 (RNA binding motif protein 20)
- RNF10 (ring finger protein 10)
- RP11-704C2.1
- RP11-766F14.2
- RXRG (retinoid X receptor gamma)
- SCN4B (sodium voltage-gated channel beta subunit 4)
- SCRN3 (secernin 3)
- SEPHS2 (selenophosphate synthetase 2)
- SH2D3C (SH2 domain containing 3C)
- SHISA4 (shisa family member 4)
- SLC25A39 (solute carrier family 25 member 39)
- SMTN (smoothelin)
- STIP1 (stress induced phosphoprotein 1)
- STK25 (serine/threonine kinase 25)
- STK40 (serine/threonine kinase 40)
- SYNGR1 (synaptogyrin 1)
- TEX2 (testis expressed 2)
- TMEM11 (transmembrane protein 11)
- TMEM147 (transmembrane protein 147)
- TMEM184C (transmembrane protein 184C)
- TNIP2 (TNFAIP3 interacting protein 2)
- TYSND1 (trypsin like peroxisomal matrix peptidase 1)
- USP38 (ubiquitin specific peptidase 38)
- VIPR1 (vasoactive intestinal peptide receptor 1)
- ZDHHC16 (zDHHC palmitoyltransferase 16)
